ANKRD12
Homo sapiens, CM4AI KOLF21J CRISPRi Gene Perturbation Atlas, Harmonizome

Up-regulated genes (281):
ABCA13, ABCG8, ABTB1, ACBD7, ADAM33, ADAM7, AFDN, AGAP1, ALDH8A1, ALOX15, ALX1, ALX4, AMOTL1, ANGPTL4, ANKRD37, APOB, APOBEC3A, ARGFX, ARMCX6, ASCL2, ATOH8, ATP5MGL, AVP, BET1L, BRCC3,
BRPF1, BTNL8, C1QTNF1, C20orf144, C20orf96, C9, C9orf152, C9orf72, CA12, CALHM4, CAPN8, CARD6, CARD9, CATSPERD, CCDC27, CCDC47, CCDC63, CCL27, CCL3L3, CD177, CD27, CD48, CD68, CDK11A, CELA3B,
CEP76, CFAP126, CFAP299, CFAP53, CFB, CGA, CHRNA10, CLCNKA, CMTM5, CNTF, COL15A1, COL22A1, COL23A1, CPLX4, CSGALNACT1, CTSS, CX3CR1, CYB5R1, CYP27B1, CYP3A43, CYP4A22, CYSRT1, DAW1, DCDC2B, DDIAS,
DLX4, DNAJB11, DNAJB13, DNAJC25, DPEP1, DRC12, DYDC2, DYNLRB2, EFCAB9, EFNA2, EML2, ENPP2, ENPP3, ENTPD8, EXOSC6, F7, FAM178B, FAM209B, FAM76A, FASTKD2, FGF16, FGF18, FNDC8, FOLR2, FOXG1,
FOXQ1, FRG2C, FSCN1, FTSJ1, GGTA1, GHR, GLT8D1, GMEB2, GNG12, GPR149, GPT, GRIN1, GRIN3A, GRK7, GUCY1A1, H3-5, HEBP2, HES4, HLX, HNF1A, HPGDS, HSPB2, HTR7, IER5L, IL1A,
IL23R, ILKAP, INA, IPO11, IRS2, ITGA10, ITGAL, KASH5, KCNG2, KCNJ9, KLHL6, KPNA7, KRI1, LIPT2, LORICRIN, LRR1, LRRC2, LRRC74A, LYPD5, MAB21L2, MAGEB3, MAGI2, MAP3K7CL, MCUR1, MDH1B,
MEIOSIN, METTL2B, MLN, MMP3, MPZL2, MRPS33, MSC, MSMP, MYADML2, MYF6, MYL10, MYOCOS, NCAM2, NEU4, NFKBIZ, NHLH1, NKX2-5, NMBR, NOX3, NRSN1, OASL, ODAPH, OGDHL, OLAH, OR1R1,
OR51I2, OR56A3, OR5P3, OTOGL, P2RY8, PADI1, PCDHA2, PCDHA3, PCDHGB3, PDILT, PFKFB1, PIP4P2, PLCD4, PLEKHN1, PLET1, PMEPA1, PMP22, PNPLA5, PPDPFL, PPIH, PRAP1, PRKAG2, PROP1, PRPH2, PSMB3,
PXDC1, RAD54L2, RASL12, RBFOX1, RBM23, REM2, RIPK4, ROPN1L, RPA4, RPF2, RTN4RL1, S100G, SCNN1B, SCNN1D, SEC13, SELENON, SERPINA5, SERPINB3, SFXN5, SHC4, SHISA8, SLC16A6, SLC18A2, SLC22A7, SLC25A12,
SLC25A36, SLC25A41, SLC31A2, SLC51B, SLC5A8, SLC6A17, SLITRK1, SLX1A, SNCB, SOCS1, SPACA9, SPAG8, SPINT4, SPMIP8, SPX, SRSF8, ST14, TAC4, TAGLN3, TAS2R10, TBC1D10C, TBC1D8B, TBL2, TCIM, TDRD1,
TEKT5, TET1, THAP3, THEM6, THPO, THSD1, TIE1, TLN1, TMEM217, TMEM230, TMEM258, TNFRSF14, TNIP3, TRIM74, TSLIG3C, TUBB1, UBQLNL, UBTD2, UFSP1, UGT2B17, UNC13D, UNC5B, VCX, VTCN1, XAF1,
ZBTB16, ZHX2, ZNF467, ZNF492, ZNF521, ZNF536
